# DCAF10

Organism: Homo sapiens
Source: CM4AI KOLF21J CRISPRi Gene Perturbation Atlas, Harmonizome

Up-regulated genes (275):
ABCA4, ABCA9, ABCC11, ABTB1, ACYP2, ALDH8A1, ALG14, AMN1, ANGEL1, ANKRD13B, ANKRD40CL, AOC3, APOA1, APOL1, ARL5C, ASPA, ATP9B, AWAT1, AZGP1, B3GNT8, BCLAF3, BLNK, BTC, BTNL9, C1R,
C2CD4A, C6orf58, CAPN3, CAPN9, CARD9, CARNS1, CBL, CCDC160, CD160, CD200R1L, CD68, CD79B, CD83, CD86, CDCP2, CDH15, CDH5, CEP72, CFAP47, CFL2, CHRFAM7A, CITED1, CKS1B, CLDN14, CLEC6A,
CNGB3, CNR2, CNTD1, COG8, COL9A2, COX6A2, COX8A, CPEB3, CPED1, CRAT, CRELD1, CRYBA4, CSH2, CSMD2, CSNK2A3, CT55, CTSH, CXCR2, CYP1B1, CYP26B1, CYP2A13, CYP3A4, CYSLTR1, DCHS1, DDX5,
DEFB131B, DGAT2L6, DNAAF3, DNAH12, DPRX, DRICH1, EED, EFCAB8, EIF4G3, ELF4, EPPIN, ERGIC2, ETV3L, F2, FAM163A, FAM240A, FAT1, FCN3, FGF21, FGF8, FGFR1, FMO2, FMOD, FOLH1, FOXD1,
FOXJ1, FPR3, FSD1L, FYN, GABRA5, GAD1, GAGE10, GALNT15, GALR3, GARIN1A, GATA5, GC, GDF6, GGN, GJA3, GJA9, GJB1, GPR12, GPR149, GPR162, GPR34, GPR62, GPRC5A, GPRC6A, GPX4,
GRAP2, GRAPL, HAS1, HPR, HSPA1L, HTR1B, HTR1E, ICAM2, IFIT1B, IFITM3, IL17C, IL6ST, IQCN, KCNA7, KCND3, KCNJ4, KCNJ9, KCNV1, KLHL20, KLHL34, KLK4, KPNA2, KRT17, LACTB2, LAMP1,
LANCL3, LCN1, LHPP, LMOD1, LOX, LY86, LYST, MAN1C1, MANSC4, MAPK11, MDH1B, MEAK7, MFSD6L, MICAL3, MIEN1, MPIG6B, MPPED1, MUTYH, MYMK, MYOF, MYPN, NAALAD2, NCAPH, NDST4, NIPAL4,
NKPD1, NLRP6, NR4A3, NR5A1, NT5C1B, NT5E, OR1M1, OR2F1, OSBPL11, OVGP1, OXT, PCDHGB2, PDCD1LG2, PDCL2, PDHA1, PET117, PGR, PHACTR3, PLAAT4, PLCXD3, PLD6, PODNL1, PPP1R42, PRSS22, PTGS2,
RASGRP3, RBM11, RBM44, RBM46, RFPL1, RHCE, RIPOR1, RSPH14, RTF1, S100G, SAMD11, SANBR, SAXO5, SDS, SERPINA10, SERTAD4, SEZ6L, SF3A1, SFTPD, SGCG, SGK2, SH2D4B, SIGLEC11, SIGLEC15, SLC28A2,
SLC30A4, SLC35A1, SLC6A1, SLC6A20, SMIM43, SMIM47, SMPDL3A, SMUG1, SORBS3, SPATA9, SPMAP1, SPOCK2, SPRY2, STBD1, STEAP4, STPG2, STYXL2, SULT4A1, SUMO3, TAS2R20, THBS2, TM9SF2, TMCO2, TMEM170A, TMEM86B,
TMIGD3, TMPRSS11A, TNIK, TOP2B, TPPP, TRADD, TRAF3IP3, TRIM58, TRPM5, TSPAN19, TTC22, TYRP1, UBA7, UGCG, UPK3A, VEGFA, VWC2L, WFDC1, ZFP3, ZNF248, ZNF385B, ZNF491, ZNF541, ZNF584, ZNF835
